Formestane
Homo sapiens, Enrichr library Proteomics Drug Atlas 2023

Set type: proteins whose abundance changes after treatment with a compound
Resource: https://www.nature.com/articles/s41587-022-01539-0

Up-regulated or higher (147):
CCNE2, MTFR2, GMNN, SMTN, ANKRD36, CCNA2, RAD51, OIP5, DEPDC1, CDC7, CDKN3, CDCA8, KIF2C, MIS18BP1, CCDC138, HOXA10, FLCN, SPC25, SYN2, CYP51A1, KIF20A, SHCBP1, DTL, DMD, UBE2T,
ZNF445, SBSN, CENPE, SLBP, NR1D2, RAD54L, SQLE, THAP9, MIS18A, TTLL4, TOP2A, HELLS, TTK, DEPDC1B, FAAH2, DONSON, LRR1, CLSPN, CDCA5, CYP24A1, UBE2C, PBK, VDR, LDLR, EXO1,
RAD51AP1, WEE1, HMGCS1, CDC6, KLHL23, SGO2, FAM111B, TYMS, MCM10, BLOC1S5, CDC25B, CCNB1, KIF22, COL17A1, KIF20B, LMLN, CDCA2, TK1, G2E3, PLK1, IFITM3, RAD54B, ASPM, CEP55, CENPF,
KNSTRN, CDC20, BUB1, USP37, NEK2, SACK1D, RFWD3, WDR76, ESPL1, ANLN, SKP2, UHRF1, KIFC1, TSPAN3, ECT2, UBE2S, INCENP, TYRO3, DNA2, TPX2, CAPN6, FBN3, HMMR, FOXM1, NR4A1,
IDI1, MYO15A, ARHGAP19, PCLAF, CKAP2, BRIP1, RBIS, SPDL1, SASS6, GTSE1, SYNE1, MAGEF1, CTNNAL1, SCARA3, CCNA1, NDC80, FDFT1, CDCA7, ZC3H12C, ARHGEF39, KNL1, TRIM29, PSRC1, KIF11, MELK,
NET1, FBXO5, MASTL, PRR11, PTTG1, SAPCD2, MYBL2, REEP1, CCNB2, DLGAP5, ARHGAP11A, SPAG5, AURKB, NRP1, ZNF341, SUV39H1, RRM2, AURKA, KPNA2, KMT2B, MSMO1, BUB1B

Down-regulated or lower (144):
ADAMTS7 ADIRF AGPAT4 AHNAK2 AKR1C2 AMACR ANO8 AP1S2 ATP5PF BANF1 BSPRY C1QTNF3 CASP9 CBR1 CDA CDKN1B CDS2 CES2 CGRRF1 COA4 COA6 COQ8A CRISPLD2 CTSL CYP4F11
DDIT4 DXO EML2 ENTPD7 ERH ERICH5 EXD2 F2 F5 FBXL20 FCHSD1 FN1 FTH1 FUT1 FXN GALNT6 GCLC GDF15 GDPGP1 GGACT GLRX GPR108 HPCAL1 ICOSLG IGSF8
INHBA IRF9 ITGB1 JOSD1 KDELR2 KPTN LAMB2 LGALS3 LRP10 LRP12 LRP5 LRRC49 MAP1B MBP MCFD2 MED29 MED30 METTL25 MIMS2 MXRA7 MYO1G NENF NIPA1 NIPSNAP3A PCBD1
PCBD2 PCDH1 PFDN1 PGPEP1 PIP PLA2G12A PLCD1 PLEK PLEKHG1 PPP1R14C PRKAA2 PSAP PSMC1 PSME1 RAB19 RABAC1 RBKS RBL2 RNASE4 RNF126 RNF146 S100A14 S100A6 SDHAF4 SDSL
SESN2 SHFL SLC16A6 SLC43A2 SLC44A2 SLC67A1 SLC7A11 SNAPIN SOS2 STMN2 STX16 SUCO SYT17 SYTL1 TAF10 TBC1D25 TEP1 TIMP3 TMC4 TMC7 TMEM168 TMEM184A TMEM219 TMEM231 TMEM64
TMOD1 TMSB10 TNFRSF6B TOMM5 TOR1A TP53I3 TRIAP1 TSKU TWF1 UBXN1 UBXN2B UQCRB VGF VHL VTN WTAP ZBTB44 ZNF296 ZYX
